Gene list: CXCL10
Organism: Homo sapiens
Source: Harmonizome dataset LINCS L1000 CMAP CRISPR Knockout Consensus Signatures
Set type: gene perturbation
Association: gene-gene associations by differential expression of gene A following perturbation of gene B
Measurement: gene expression by L1000 assay
chemokine (C-X-C motif) ligand 10. This antimicrobial gene encodes a chemokine of the CXC subfamily and ligand for the receptor CXCR3. Binding of this protein to CXCR3 results in pleiotropic effects, including stimulation of monocytes, natural killer and T-cell migration, and modulation of adhesion molecule expression. [provided by RefSeq, Sep 2014] (NCBI Entrez Gene Database, 3627)
Link: https://ncbi.nlm.nih.gov/gene/3627

Increased expression (250):
LTF, LCP1, BMP4, RPA3, METRN, CXCL12, COLEC12, ADH1B, JCHAIN, BRCA1, MYBPC1, FABP4, CXCL14, ADIRF, S100A9, DCN, RELN, S100P, COX7A1, HERPUD1, CYP1B1, S100A7, TMT1A, FIS1, DCXR,
CLU, PDLIM3, STXBP2, GSTO1, RNASE1, DKK1, CSF2RB, EFEMP1, GGH, RPS4Y1, POSTN, SRGN, ASPN, ZBTB18, ABCA8, GPM6B, HMGB2, SLN, CHST15, COX7B, DAXX, EMP3, ICAM2, HILPDA, EEF1A2,
CFH, GUCY1A1, EVI2A, C1orf54, FABP5, NDUFA6, SPARC, LPAR1, LYPLA1, TFPI, SNRPG, TIMM22, SERPINA3, PADI2, RBX1, PCLAF, DPYD, SMYD3, CPVL, FGFR3, GABARAPL2, POLE2, STOM, ATP1A2, SPINK1,
IDE, ADH5, FGF1, SLC5A6, MT1E, CD52, KLF2, TEX30, PLPBP, SSBP2, CAPZA2, CRELD2, CNN3, PITX3, NAMPT, MEF2C, COMMD10, SIVA1, SAMSN1, UAP1, MAGT1, MGP, CSRP2, FXYD1, GMFG,
CLEC3B, SDC2, CENPU, ATP6V1D, SFRP4, LYVE1, ARHGAP15, H1-2, ADK, TIMP3, FABP7, PLP1, PIN1, ANXA1, TIMM8B, DMAC2L, COQ8A, PKIA, DEPP1, CYB5A, DNAJB9, PDP1, RTN2, NDRG2, RPS6KA5,
ALG5, PLSCR4, DMD, PNMA2, NDUFA7, ORM1, DIMT1, TNNT1, EFHD1, PDGFRL, TTN, LRRC17, HEY1, CD48, IDH2, SAP30, FNTA, EIF1AY, MYL12A, FAR2, PMP2, HOPX, PRIM1, CRIP2, AQP9,
PIR, DPYSL2, EAPP, BTG3, MNAT1, ECM2, FRZB, KCTD12, IKBKE, THBS1, CLDN8, NUTF2, TMEM50B, HSBP1, SAR1B, MAT2B, PEX2, GATM, TMEM38B, HPF1, LY86, CDK1, KLF9, CRABP1, RRAGD,
CDO1, S100B, MYOT, PSMC2, GPRC5A, DNAJB4, MAB21L2, C7, ZNHIT1, APOC2, AK4, THBS2, TMEM255A, CDKN1B, ACAT1, TMSB15A, ATP5MF, CUTC, GTF3A, DNASE1L3, GLTP, COCH, SKIC8, BTK, ANXA6,
IFI27, NTRK2, NFATC3, PPIF, PAK1IP1, RGL1, NDUFS4, ELOB, ID1, CD36, TPST2, RPP30, SUCLA2, COL3A1, PLAT, RLIG1, SLIRP, PLN, PTTG1, IL17RB, CALHM2, UQCRQ, ADAM9, CKS2, MAD2L1,
MPC1, CYP27A1, FSTL1, CFD, HIGD1A, FXYD3, ELOC, CTNNAL1, COMMD8, MXRA8, F3, LSM6, RDX, VDAC3, MANF, PDE4DIP, ENPP4, SERPINF1, MYL1, NDUFB5, RMI1, GINS2, DBF4, PLK1, FAM216A

Decreased expression (250):
CHAC1, XIC, MAP7, OSBPL10, ALDH7A1, HS2ST1, MBOAT7, CXCL11, GAB2, KRT14, ASNS, FLRT3, CD55, APLP2, PAN2, PRAME, CXCL10, TRIB3, SPATA20, MMP10, KCNK3, GREB1, PIEZO1, SCNN1A, TFPI2,
LSM5, EMX2, TUG1, CXCL1, SIRT3, SERPINB2, DNAJB2, TFF1, PCP4, UBR4, NDRG1, TPP1, RABEP2, LAMB3, JAK1, PDZK1IP1, CDKN1A, WT1, ASS1, CRYBG1, TGFBI, COL9A2, PYGB, PRSS21, VEGFA,
CHGB, PPP1R15A, CEBPB, PCSK1, QPCT, MVP, TXLNA, PHB2, STAT1, RBPMS, SNHG14, NEFH, ARHGEF4, CXCL5, MLF2, NBPF10, DNAJC12, COL4A6, YBX3, PKD1P1, TNFAIP3, POU4F1, BCL2L2, LGR4, TAP1,
HMOX1, RRS1, TNFRSF10B, CX3CL1, COL4A5, RERE, RBCK1, NUMA1, TRIM44, CEMIP2, ACADVL, PRUNE2, KRT17, H1-0, DDX3X, ESYT1, FKBP9, IGF2R, SLC7A11, TENT5A, USP18, RRBP1, CTSZ, CCS, MMP7,
FOSB, CTSA, ATP9A, COPS7A, OXA1L, PAEP, BCR, INPPL1, TRIM28, ZC3HAV1, OS9, CPB1, TBX3, SEZ6L2, GSTT1, NPIPA1, KYNU, PGGHG, CACNB2, PFKP, MAST4, MOCOS, NCOA3, AQP3, PERP,
TMEM131, MYH9, HNRNPH3, RETREG2, CDR2L, MX1, GLG1, LRP4, TBL1X, ITGA3, SLC38A1, ESR1, HERC6, MARCHF6, EPN2, ZNF83, CDK5RAP3, AMDHD2, TRIM22, IFITM3, KRT7, ETHE1, NAV2, ATF4, STX16,
LTBR, AP3D1, TNFRSF1A, BAZ2B, S100A10, PGD, SLC6A8, CDIPT, KLK11, HYOU1, FGFR1, RRAGA, BTBD3, CSAD, MICAL3, TPD52L1, YWHAH, CXCL9, TACC2, TMPRSS2, TNIP1, MACF1, LAMP1, NPC1, BMP2,
AGAP1, ARID1A, ZYX, SIK3, MYO6, TFAP2C, SLC25A6, CA12, PKP1, SPG7, PVR, COL7A1, ENTPD6, EXOC7, KRT16, IFITM1, MLXIP, MARS1, STX4, PXDN, FADS3, ACIN1, LGALS2, IRF9, MYC,
JUNB, MYO1D, MCM2, DACH1, TNFSF4, FZD5, CACNA2D2, PRKCSH, ARHGAP17, TES, PILRB, P3H2, SNRNP70, RNF128, IGSF3, CACNA1D, ABCC1, KLK2, PIK3C2B, GOLGB1, APEX1, CCN3, GDI1, NPAS2, NIT1,
CD7, GOLGA8A, SPEN, ADGRE5, SPOCK1, IRS2, AGRN, STC1, WFDC2, CRABP2, ZNF318, TNFRSF21, MGAT4B, ATP6AP1, TMEM135, INPP4B, RELA, ZNF638, BCAP31, SMG7, DYNC1H1, PTPRG, SLC18A1, WARS1, DVL3
